Organism: Homo sapiens
Source: Enrichr library LINCS L1000 Chem Pert
Set type: genes differentially expressed after treatment with a drug or compound
Resource: https://clue.io/

Up-regulated or higher (17):
ACTL7A, AP1S1, APEH, APOE, ASMT, DYNC1LI2, GNL3L, LHFPL6, LINC01565, NPM1, PNP, PPFIBP2, PPIA, PPP2R5D, PTPRO, TCERG1, WSB1

Down-regulated or lower (27):
ZC2HC1C, MYL9, ATP5MJ, TFDP1, FOLH1, STAT5B, ATP6V0A1, BTD, GFI1B, YRDC, ANXA3, LSR, EGFR, LAGE3, GPLD1, GABRG2, ARL1, WASF3, LAMB4, DUSP3, APAF1, OXCT1, CDC14A, GPATCH3, C2CD2,
PPID, DAXX

Gene set: CPC013 MCF7 24H-s1005-10.0
